# Berbamine_LS 180

Organism: Homo sapiens
Source: Harmonizome dataset Tahoe Therapeutics Tahoe 100M Perturbation Atlas
Set type: drug perturbation
Association: gene-drug perturbation associations by differential expression of gene following drug perturbation
Measurement: gene expression by RNA-seq

Berbamine perturbation in LS 180 cell line (Tahoe Therapeutics)

Increased expression (100):
SRRM2, LMO7, MDM2, FAT1, CEMIP, VEGFA, MPRIP, KRT8, TNS4, ZFAND3, PLEC, ABHD2, NCOR2, CTBP2, RPL35A, RNF43, PRAG1, ATXN1, ANKRD11, FNBP4, MYH9, HNRNPH1, SCD, RPS6, AKAP9,
ITGA6, BTBD9, UBR4, RPL9, ENO2, FBXW7, TANC1, PTEN, TBC1D8, NUMA1, RPLP2, AGAP1, RPS8, RPS23, TAF15, MGAT5, TPT1, FLNB, DSCAM, REV3L, MUC5B, N4BP2L2, DNM2, NFAT5, RNF145,
LUC7L3, ASCC3, NEBL, WSB1, RPS29, CMIP, TRIM2, EIF4B, HNRNPDL, POLR2B, MICAL2, PPP3CA, TTC17, TMSB10, VMP1, SFPQ, RPS12, PHLPP1, RBM25, RERE, MUC6, MACF1, TNRC18, EFNA5, OGA,
SAMD4A, HSPG2, ACTG1, MON2, ARID1B, HDAC4, ESRP1, ANXA11, PTK2, GAREM1, MYO5B, BLCAP, PRRC2C, DHFR, MED13, KMT2C, MINK1, RBCK1, LRCH1, GSK3B, KMT2D, AGRN, AKAP13, RPL11, SHB

Decreased expression (100):
GAPDH, HSPA5, ATP1B1, HSP90B1, NPSR1, AHNAK, HSPD1, LDHA, HSP90AA1, FTH1, ANXA2, ENO1, P4HA1, PTMA, HSP90AB1, TPM4, CD55, SERPINB1, EPCAM, RPLP0, PIGR, TXNIP, ERO1A, S100A6, MLEC,
VCL, PDIA3, MYO1E, DSPP, PHLDA1, ARL6IP1, TMEM123, CANX, KLF6, ERRFI1, PPARG, FERMT1, MUC17, KRT19, PSD3, ITGB1, EREG, LOC112694756, SLC5A3, YBX1, MXI1, ITPR2, FAM13A, ARHGAP5, PABPC1,
UBA6, PTGES3, CBX3, NDRG1, LGALS4, TOP2A, CCND1, NRN1, DLGAP1, CALM1, FOS, RPL12, DSG2, S100A10, HILPDA, ACTR2, JUN, ARF1, YWHAZ, PKP2, SLC12A2, SLC35F3, GNAS, LOC102724023, ATP8B1,
RPS6KA5, PERP, HDAC2, FNBP1L, CDC42SE2, BCAT1, ERC2, EZR, PCDH9, FTL, CENPF, KIF5B, FAM162A, PTBP3, LIMA1, BZW1, DDX5, TXN2, TSC22D1, MT1X, DLG1, SLC35A3, HERPUD1, PFN1, TPI1
